Gene set: AA-24-SQ13_0.01uM
Species: Homo sapiens
Database: Harmonizome dataset NIBR DRUG-seq U2OS MoA Box Gene Expression Profiles
Description: Dose=0.01uM, SR 2640, Leukotriene Antagonists targeting CYSLTR1 (Novartis, 128355)
Link: https://pubchem.ncbi.nlm.nih.gov/compound/128355
Set type: drug perturbation
Association: gene-drug perturbation associations by differential expression of gene following drug perturbation
Measurement: gene expression by RNA-seq

Increased expression (1):
- VIM (vimentin)

Decreased expression (1):
- FGFR1OP2 (FGFR1 oncogene partner 2)
